Gene set: CP21R7_SW 900
Species: Homo sapiens
Database: Harmonizome dataset Tahoe Therapeutics Tahoe 100M Perturbation Atlas
Description: CP21R7 perturbation in SW 900 cell line (Tahoe Therapeutics)
Set type: drug perturbation
Association: gene-drug perturbation associations by differential expression of gene following drug perturbation
Measurement: gene expression by RNA-seq

Increased expression (100):
- NAMPT (nicotinamide phosphoribosyltransferase)
- TXNIP (thioredoxin interacting protein)
- FTH1 (ferritin heavy chain 1)
- FAM13A (family with sequence similarity 13 member A)
- PKM (pyruvate kinase M1/2)
- FNDC3B (fibronectin type III domain containing 3B)
- SMAD3 (SMAD family member 3)
- VEGFA (vascular endothelial growth factor A)
- ERO1A (endoplasmic reticulum oxidoreductase 1 alpha)
- MAP4K4 (mitogen-activated protein kinase kinase kinase kinase 4)
- FOS (Fos proto-oncogene, AP-1 transcription factor subunit)
- ESYT2 (extended synaptotagmin 2)
- RICTOR (RPTOR independent companion of MTOR complex 2)
- CRIM1 (cysteine rich transmembrane BMP regulator 1)
- FOSB (FosB proto-oncogene, AP-1 transcription factor subunit)
- GRB10 (growth factor receptor bound protein 10)
- RNF145 (ring finger protein 145)
- PHLDA1 (pleckstrin homology like domain family A member 1)
- SSBP2 (single stranded DNA binding protein 2)
- PPP1R15A (protein phosphatase 1 regulatory subunit 15A)
- AGPAT4 (1-acylglycerol-3-phosphate O-acyltransferase 4)
- PPFIBP1 (PPFIB scaffold protein 1)
- MGAT5 (alpha-1,6-mannosylglycoprotein 6-beta-N-acetylglucosaminyltransferase)
- CD44 (CD44 molecule (IN blood group))
- SLC2A3 (solute carrier family 2 member 3)
- COPA (coat protein complex I subunit alpha)
- BIRC3 (baculoviral IAP repeat containing 3)
- FOSL1 (FOS like 1, AP-1 transcription factor subunit)
- ATP2B4 (ATPase plasma membrane Ca2+ transporting 4)
- P4HA1 (prolyl 4-hydroxylase subunit alpha 1)
- CD109 (CD109 molecule)
- ATP2B1 (ATPase plasma membrane Ca2+ transporting 1)
- EZR (ezrin)
- SEC23A (SEC23 homolog A, COPII component)
- UBA6 (ubiquitin like modifier activating enzyme 6)
- HIVEP2 (HIVEP zinc finger 2)
- HNRNPA1 (heterogeneous nuclear ribonucleoprotein A1)
- YBX3 (Y-box binding protein 3)
- NFATC2 (nuclear factor of activated T cells 2)
- MBNL1 (muscleblind like splicing regulator 1)
- ZSWIM6 (zinc finger SWIM-type containing 6)
- LOC112694756 (uncharaterized LOC112694756)
- FAT1 (FAT atypical cadherin 1)
- INSIG2 (insulin induced gene 2)
- PLOD2 (procollagen-lysine,2-oxoglutarate 5-dioxygenase 2)
- TPM3 (tropomyosin 3)
- MAPKAPK2 (MAPK activated protein kinase 2)
- RFX2 (regulatory factor X2)
- NFKBIA (NFKB inhibitor alpha)
- PELI1 (pellino E3 ubiquitin protein ligase 1)
- NDRG1 (N-myc downstream regulated 1)
- KDM2A (lysine demethylase 2A)
- KMT2E (lysine methyltransferase 2E (inactive))
- NFKB1 (nuclear factor kappa B subunit 1)
- RPL3 (ribosomal protein L3)
- MAP1B (microtubule associated protein 1B)
- ITGAV (integrin subunit alpha V)
- PTBP3 (polypyrimidine tract binding protein 3)
- DDX60 (DExD/H-box helicase 60)
- SVIL (supervillin)
- UACA (uveal autoantigen with coiled-coil domains and ankyrin repeats)
- SIK3 (SIK family kinase 3)
- SGMS2 (sphingomyelin synthase 2)
- DOCK5 (dedicator of cytokinesis 5)
- NUP58 (nucleoporin 58)
- TGM2 (transglutaminase 2)
- HELZ (helicase with zinc finger)
- CRY1 (cryptochrome circadian regulator 1)
- SLC2A1 (solute carrier family 2 member 1)
- SREK1 (splicing regulatory glutamic acid and lysine rich protein 1)
- AFF1 (ALF transcription elongation factor 1)
- PTK2 (protein tyrosine kinase 2)
- PAG1 (phosphoprotein membrane anchor with glycosphingolipid microdomains 1)
- ARHGAP12 (Rho GTPase activating protein 12)
- RAB8B (RAB8B, member RAS oncogene family)
- ATP13A3 (ATPase 13A3)
- SOX9 (SRY-box transcription factor 9)
- ATP9A (ATPase phospholipid transporting 9A)
- YAP1 (Yes1 associated transcriptional regulator)
- MLLT10 (MLLT10 histone lysine methyltransferase DOT1L cofactor)
- MAP3K5 (mitogen-activated protein kinase kinase kinase 5)
- RNF149 (ring finger protein 149)
- EMP1 (epithelial membrane protein 1)
- MYH9 (myosin heavy chain 9)
- ARIH1 (ariadne RBR E3 ubiquitin protein ligase 1)
- ARID2 (AT-rich interaction domain 2)
- IL6R (interleukin 6 receptor)
- AXL (AXL receptor tyrosine kinase)
- RPS6KA3 (ribosomal protein S6 kinase A3)
- RB1CC1 (RB1 inducible coiled-coil 1)
- GALNT2 (polypeptide N-acetylgalactosaminyltransferase 2)
- MAP3K9 (mitogen-activated protein kinase kinase kinase 9)
- RASEF (RAS and EF-hand domain containing)
- RFX3 (regulatory factor X3)
- AKAP13 (A-kinase anchoring protein 13)
- HNRNPC (heterogeneous nuclear ribonucleoprotein C)
- RPS18 (ribosomal protein S18)
- AFDN (afadin, adherens junction formation factor)
- PACSIN2 (protein kinase C and casein kinase substrate in neurons 2)
- FHIP1A (FHF complex subunit HOOK interacting protein 1A)

Decreased expression (100):
HSPA5 PTGS2 NRG1 PTMA CYP1B1 HSP90B1 CANX FN1 SQSTM1 GAPDH HMGA2 TMSB10 VCL ITGA1 HLA-B FTL S100A6 TMSB4X ATP1B1 VIM SLC5A3 SYT1 TPT1 IFI27 IER3
AEBP2 HDLBP H1-0 TAS2R14 PALLD SLC38A2 SCD GNAS ASH1L RAI14 AHNAK ACTG1 EXT1 CALR RPS24 TM4SF1 SOX4 SFTPA2 ARL6IP1 BZW1 LRRC23 INTS6 ITGA2 LIMCH1 RPS6
CRK DCBLD2 RPL26 STC2 AHR HSP90AA1 TMEM263 P4HB OSMR RPL38 RPS8 KCNQ5 IRF2BP2 RPL35A ERRFI1 RPLP1 RACK1 P4HA2 PDIA4 RPL37A TMEM165 BICD1 APBB2 DNAH5 RPL31
GNB1 S100A9 HNRNPH1 MAML2 GFPT1 ANKHD1 RPS21 ZNF217 RPS11 NUFIP2 CDK13 SERPINE2 XAF1 PHF3 RPS29 RANBP17 RPS19 CALM2 CALU SPDYA IFI16 CXCL8 MKLN1 RPS5 TFPI2
